# FOSL1

Organism: Homo sapiens
Source: Harmonizome dataset LINCS L1000 CMAP CRISPR Knockout Consensus Signatures
Set type: gene perturbation
Association: gene-gene associations by differential expression of gene A following perturbation of gene B
Measurement: gene expression by L1000 assay

FOS-like antigen 1. The Fos gene family consists of 4 members: FOS, FOSB, FOSL1, and FOSL2. These genes encode leucine zipper proteins that can dimerize with proteins of the JUN family, thereby forming the transcription factor complex AP-1. As such, the FOS proteins have been implicated as regulators of cell proliferation, differentiation, and transformation. Several transcript variants encoding different isoforms have been found for this gene. [provided by RefSeq, Jul 2014] (NCBI Entrez Gene Database, 8061)

Increased expression (250):
IFI27, IFIT1, ISG15, IFI6, IFI44L, CFB, AKR1C3, MX1, TNNT1, IFITM1, IFI44, RTN2, RSAD2, BST2, LAMP3, IFIT3, OAS1, SLPI, LGALS3BP, TNFSF10, TSPYL5, FOLR1, IRF7, H2AC6, OAS2,
CTSH, TACSTD2, IRF9, ASPN, MYH10, HERC6, LY6E, MX2, UBE2L6, OAS3, RIGI, XAF1, TRIM22, HERC5, LY96, KRT7, LTF, LUM, TNNC1, DAPK1, CYP4B1, OXTR, USP18, DCN, IFIH1,
IFITM3, AQP3, ASS1, ABAT, PSMB8, ATF3, DIPK1A, ALOX5, IFITM2, PLIN2, WARS1, PPP1R15A, AKR1C2, THBS2, ANXA3, MYBPC1, CAPN3, KCNS3, LMCD1, STC2, DDX60, ARG1, RTP4, LRRC17, FLRT3,
TRIP6, STAT1, WFDC2, PTGIS, INHBA, EGFL6, S100A8, KLHL41, QPRT, PTP4A3, ANOS1, GGH, YPEL5, PSMB9, PSAT1, RGS4, ARMCX2, MECOM, H2BC5, CFI, CD55, C2CD5, MLLT11, ARMCX1, TTN,
MSLN, CRYAB, AKR1C1, CCL20, ZNF423, HCP5, MFAP5, OXA1L, C5AR1, FOSL2, TNNC2, IFIT5, CYBA, CP, OASL, DDIT4, KLK5, CITED2, TNNI1, MYO1C, CLEC2B, CEL, RASGRP1, WIPI1, CHAC1,
GPNMB, ADGRL2, KRT23, PNMA2, NEFM, ITGAM, MBNL2, ECM1, CRABP2, SLC2A10, MN1, MNAT1, FXYD3, RYR1, IFIT2, S100P, IFI35, TNNI2, DNAJB9, FGG, SERPINB8, DDIT3, OSBPL9, INHBE, CLIC5,
AZGP1, TMPRSS4, GAB2, AQP1, TPM4, HLA-F, CXCL2, EPHX1, SMPX, GMPR, THEMIS2, ANXA4, OPTN, RAPGEF2, TXNDC9, CACNA2D2, SNHG32, CFH, HLA-E, SHFL, SP100, FABP3, VEGFA, MSRB2, ALOX5AP,
GABARAPL1, TMEM140, PALMD, YTHDF1, SERPINB2, SFRP4, ADAM10, H2AC25, NR2F6, IFI16, MMP11, MYL11, S100A9, GLRX, GPRC5B, RELN, ZIC1, ZFPM2, PIEZO2, DOK5, NEU1, RGCC, KLF2, RRAGD, HLA-B,
SIK1, CEACAM1, MYL2, MYOZ2, SAMD9, SNAPC1, CXCL14, ETNPPL, FTH1, SPRY1, PLAAT4, ACTA1, STK38L, NOX4, NFIL3, CKM, SCGB2A1, HSPB1, EFNA1, C2, ADAR, OGDHL, NINJ2, PTH2R, ARID5B,
PYCARD, PPIC, RET, H1-0, PRSS8, NEDD9, CEBPB, TAP1, TNNT2, TIMM9, RIDA, CA3, CYP4F3, MOSPD1, MEIS1, BBOX1, TSNAX, NUAK1, SH3BGR, CTH, LAPTM4B, EGR3, RAI14, ELF3, ADGRF5

Decreased expression (249):
TNC, FCGBP, CRYBG1, HOXC6, MYBL1, TMEM158, CTNNAL1, ADAMDEC1, IKBKE, NPTX2, TFF1, KIF20A, CLCA1, COL6A1, PLEK2, MAP7, MS4A1, TFF3, LGALS13, PCNA, SLC26A3, GPA33, LEF1, MAGEA3, REG3A,
AGR2, ADAM28, PCDH9, IRF8, CXCL13, SLC4A4, COL6A2, OLFM4, PLK1, KRT20, LMNB1, PRKAR2B, BLTP2, EFHD2, SRPX, CCL19, MUC2, MAP3K5, MAGEA12, PLA2G2A, HOXB7, APLP2, CFD, DHRS11, SRSF1,
KCNN4, ADGRG6, GAL, WFDC1, PRKACB, SLC5A6, IL7R, CDC20, AMIGO2, NOTCH2, SMC1A, LYZ, TCF7, FERMT1, H2AX, AXL, REG1B, COPS7A, MMP9, PLAU, GCG, HPRT1, DSTN, RANBP1, HSPA8,
NLRP2, AP2B1, FCRL2, ADORA2B, CCR7, RBBP7, CAMK2N1, MAB21L2, CNR1, ID1, LMNB2, SI, CDH17, PSMF1, MCM5, TSPAN5, XYLT1, EPHB2, SLC26A2, DEFA5, REG1A, ZG16, DIXDC1, LRP8, FOXF1,
STEAP3, COL9A3, CLEC10A, PTCH1, SFRP1, MAGEA1, TOX3, DLST, GLIPR1, TBL1X, ATP8B1, SPINK4, PNMA1, DUOX2, LITAF, CDCA3, SATB2, SPIB, ST14, RARRES1, GINS2, NEK2, CEACAM5, RBM14, FABP7,
PRPH, PWP1, HOXB6, PRPS2, SLC39A8, HMGB2, TMX4, PMP22, CD209, LRP4, DDX11, PBX3, S100A10, S100B, PTTG1, CD81, DHRS2, BZW2, FGFBP1, LSM5, CEACAM7, IRF4, GALNT12, GUCA2A, RUNX3,
MMP12, TRAF3, CDC45, ADTRP, PRKCB, AQP8, HNRNPM, HMGCS2, ENOPH1, NT5DC2, PAX5, RELB, ITGA10, FOSL1, PRKCA, ACTG2, HMMR, ATP10B, DNASE1L3, TDP1, POLDIP3, ID3, NELL1, SCRG1, CYP27B1,
MS4A12, PRC1, PRR11, DHFR, TACC3, SMTN, SRC, SLC23A2, SORD, TACC1, HHEX, SFPQ, SLC35F2, SPRY2, POU2AF1, DEFA6, FDX1, HNRNPA2B1, FANCA, CLCA4, HELLS, VOPP1, CLDN8, CD44, TBX3,
HYOU1, SULT1B1, GPM6A, PRPF19, IDE, STEAP1, SNRPA, CBX7, TIMM17B, PURA, NR1H3, NOP56, HEPH, RAD23B, EFNA5, CLU, TARP, EI24, ARL14, PDIA3, TGFBR2, WLS, ANKS1B, HAPLN1, BMP2,
FA2H, NUP85, ATP5MC1, RABEP2, HOXB5, MYH11, LPP, PRKAG2, OIP5, ATP1B3, SLC6A8, STK17A, SNRPB, RAB25, SLC12A2, MRPS2, PSMD11, PDE4D, NR3C2, SORL1, IFRD2, CYTL1, XIC, CCDC86

Link: https://ncbi.nlm.nih.gov/gene/8061
